Set: Benfotiamine
Species: Homo sapiens
Database: Enrichr library LINCS L1000 Chem Pert Consensus Sigs
Set type: genes differentially expressed after treatment with a drug or compound
Resource: https://maayanlab.cloud/sigcom-lincs/#/Download

Up-regulated or higher (243):
ABLIM1, ACKR3, ADA2, ADAM28, ADD3, ADGRG6, AHCYL1, AHNAK2, AK2, AK4, AKR7A2, ANXA6, APEX1, ARMCX6, ARPP19, ATG3, ATP6V1B1, AVIL, AZU1, BAD, BCL6, BHLHE41, BMI1, BSG, BST2,
CAPNS1, CAPZB, CASP10, CASP2, CBS, CCND2, CD200, CDA, CDC20, CDC42EP3, CDH1, CDK2AP1, CDK5R1, CHST15, CLC, CLDN10, CLEC2B, COMMD3, CORO1A, CPE, CRABP2, CREB3L2, CRIP1, CSPG5, CTSG,
CTSZ, CXCL13, CXCL3, CYBA, DCPS, DCTN4, DHRS2, DIO2, DLK1, DNAJC4, DNMT3B, DTX4, EDN3, EIF5A, ELANE, EPB41L2, ERO1A, EXOC5, FAM13A, FBXO21, FCGBP, FGFR3, FGL2, FHL2, FLI1,
FNBP1, FRS2, FXYD5, FXYD6, GALNT14, GJA1, GLA, GLI2, GNA11, GNA13, GNAS, GOLGA8A, GOLGA8H, GPI, GPM6A, GRAMD2B, GTF2I, HIPK3, HMG20B, HOPX, HSPB8, ICAM1, ICAM3, ID4, IFI44L,
IFI6, IFIT1, IRF4, ITIH5, JPT1, KANK2, KAZN, KCTD12, KIF5C, KLHDC2, KLK10, KLK7, KRT7, LMO2, LRRC37A3, LY6E, MAGEA12, MAGEA3, MAGEA6, MATN2, MBP, MEIS1, MID1, MLLT3, MMP10,
MSLN, MSRB2, MUC16, MXRA7, MYOF, NANOG, NAP1L3, NCK1, NCOR2, NDN, NDNF, NEFM, NFKB2, NME4, NNT, NPIPB3, NPTX2, NPY1R, NRN1, NSG1, NXPE3, NYNRIN, OGT, OLFM1, OSBPL1A,
OXA1L, OXTR, PAEP, PAN2, PARP2, PBX1, PCP4, PDE1A, PEBP1, PEG3, PELI2, PFKFB3, PFKP, PGAM1, PLAC8, PLAGL1, PLAT, PLK1, PLSCR1, POLG2, PON2, PPP1R14B, PRKX, PROM1, PRR5,
PRSS21, PRTN3, R3HDM4, RAC2, RBBP4, RBPMS, RNF19A, RPL10, RPRD1A, RPS4Y1, RSAD2, RTP4, SAMD4A, SCG5, SEL1L3, SENP7, SKP1, SLC2A5, SLC39A4, SLC75A1, SLPI, SNX10, SPINK2, SPINT2, SPON1,
SSR3, SST, TACC3, TAF9B, TATDN2, TCF21, TFAP2C, TIMP2, TLE2, TLE5, TMEM135, TMEM47, TNNT1, TNS3, TOX, TSC22D2, TSEN2, TSPAN12, TSPAN5, TUBB, UBA6, USP34, USP9Y, VKORC1, WT1,
XPO7, YME1L1, ZBED2, ZBTB10, ZBTB20, ZMYM2, ZNF177, ZNF264, ZNF302, ZNF551, ZNF586, ZNF587, ZNF652, ZNF667, ZNF721, ZNF83, ZSCAN18, ZW10

Down-regulated or lower (241):
SLC39A8, ABCB1, AKR1C1, SEMA5A, TMPRSS2, MEIS2, MSMB, S100A10, IFI27, SALL1, FBLN1, NR4A1, PDP1, NPY, FAM171A1, USP13, RAP2A, AQP3, CEBPA, SYBU, RAB27A, EGR3, MICAL2, FABP4, MAGED1,
PAK1IP1, CYP1A1, TF, MYO1B, SCGB1A1, PAX5, SRPX, ALCAM, GCNT1, PHLDA1, TJP1, ALDH2, NVL, UGT2B15, PSMD2, CST3, LAMP3, TNC, C5, COL6A3, COLEC12, NELL2, LUM, AZGP1, XYLT1,
JUNB, INHBA, POSTN, SLC1A1, HBB, DKK1, P3H2, CD2, UBQLN2, G0S2, LIMA1, CCL5, CASK, LAMB1, TGM2, CRYBG1, CHMP4A, TARP, CEMIP, ASPN, RETREG1, FPGS, SLC38A2, TMC5, ATP1B3,
RGCC, CD3D, PLIN2, MAOB, TMX4, GHR, PRKAR2B, NRGN, RNH1, STEAP1, VTN, TUBB2A, SLC35D2, AKR1C2, FOXO3, MAOA, CD9, ATP1A1, GNLY, LTF, HBEGF, CYB5A, IGFBP4, LGALS2, FMO5,
CRYM, ADH1B, ABCC4, GPC3, LAMA4, SERPINA3, EMP1, CCL2, MOXD1, IRF8, MYBL1, MLPH, FGL1, CDC25B, CYP27A1, EPB41L4B, APOD, AMACR, GNG11, OSBPL8, PGC, CHRDL1, BCL2L1, EPS8, IL7R,
SERINC5, ODC1, TM7SF2, MCOLN1, PTPRO, SH3YL1, TFRC, SLC5A6, LPAR1, RGS4, PRPF4, DSTN, PTPRM, CCN2, ZIC1, LGALS4, FOXC1, TMEM268, AMBP, MMP1, MYBPC1, TDO2, APMAP, NRP1, PLA2G2A,
OFD1, BLNK, SOX9, CCR7, DEGS1, ANPEP, STK39, LXN, AK1, FMO2, PLPP1, JAK1, CHI3L1, GNG12, PRF1, CFB, DLC1, PLIN1, CDKN1A, ALDH1A3, IL1R1, GEM, PALMD, LRRN3, COCH,
VEGFA, IFI30, HBD, CYB561, APOA2, EPHA2, APOH, CADM1, CALML5, PTGER4, PLXNA2, GSPT2, HS2ST1, BRD4, FGA, GDF15, CA12, AOX1, ALB, TCL1A, CYB5R1, PTGES, PLCB1, PAPSS2, SLIT2,
NMT2, SERPINA1, SGCB, CYP1B1, ADIPOQ, CD52, RBP4, MT1M, IL7, CNPY3, KLRK1, LYZ, SDC2, NT5E, MME, PRPF3, MDK, KLF2, JAG1, IL32, C6, ITGA10, SLC44A4, NANS, SEC62,
BCAS1, TPD52L1, ACSL1, NFATC3, S100P, SERPINF1, TUT7, AHSG, CES1, SELENBP1, TNFRSF21, ISOC1, CD1A, PSIP1, TMEM158, NQO1
